Stavudine
Homo sapiens, Enrichr library LINCS L1000 Chem Pert Consensus Sigs

Set type: genes differentially expressed after treatment with a drug or compound
Resource: https://maayanlab.cloud/sigcom-lincs/#/Download

Up-regulated or higher (247):
ACADM, ACAT2, ACTN1, ADAM28, ADGRG6, ADH1C, ADM, AGL, AK4, AKR7A2, ANKS1A, ANXA1, APOBEC3B, ARG1, ARHGDIB, ASF1B, ASH2L, ASRGL1, ATF3, BAD, BAMBI, BPHL, BST1, BST2, CA2,
CAB39, CAPZB, CASP1, CBR3, CCR1, CD300A, CD36, CD59, CD74, CDH1, CDH2, CDH3, CDKN1B, CDKN2C, CFH, CHEK1, CHEK2, CHMP5, CLC, CLDN7, CLEC11A, CLEC7A, CLTB, CMTM6, COL3A1,
COL5A1, COLEC11, CPD, CRABP2, CRYAB, CSF2RB, CSTA, CTSS, CX3CR1, CXCL14, CYBA, CYTL1, DAPK1, DCXR, DDHD2, DEFB1, DHRS1, DHRS11, DHRS9, DKK1, DMAC2L, DMD, DOK5, DSG2, DSP,
DYNLT1, EAPP, EDEM3, EFHD1, EMP3, EMX2, ERGIC3, ESRP1, EXOC5, F2R, F2RL1, FAR2, FCGBP, FCGR2B, FEZ1, FGFR3, FSD1, GALNT6, GAPDH, GATM, GDE1, GEMIN2, GLDC, GNA11, GNA15,
GOLT1B, GPM6A, GPM6B, GPRC5B, GRAMD1C, GRAMD2B, GYPC, HAL, HERC5, HIPK3, HLA-B, HLA-DRA, HLA-DRB1, HMG20B, IDH2, IFI44L, IFI6, IFIH1, IFIT1, IFIT2, IFIT3, IFITM1, IL1RN, ISG15, ISYNA1,
ITGA4, KCTD12, KDM3A, KIF14, KLHDC3, KRT10, KRT14, KRT17, KRT5, LAP3, LAPTM4B, LAPTM5, LASP1, LDHA, LITAF, LMO2, LMO4, LPL, LSM1, LYN, MAF, MAGT1, MAMLD1, MAPKAPK5, MARCKS,
MECOM, MEIS1, MICB, MLC1, MRS2, MT1E, MT1HL1, MX1, NDUFB6, NDUFB7, NFATC3, NLRP2, NQO1, NUSAP1, OAS2, OSBPL1A, PADI2, PBLD, PCNA, PCYOX1, PDCD4, PEG10, PELI1, PHACTR4, PIR,
PLIN3, PLK1, PLSCR1, POLE3, POSTN, PPP2R3C, PRG2, PRKD3, PSMA1, PSMC3, PSMD10, PTPRZ1, QDPR, RAB11FIP1, RAB21, RANBP9, RARRES1, RASSF2, RBBP4, RDX, RELN, RNASET2, RPP40, RPS5, RTN3,
S100A7, S100A8, S100A9, S100B, SGK1, SH3BP5, SKP1, SLC17A5, SLC25A14, SLC27A2, SLC37A4, SLC43A3, SMARCA2, SNX11, SPINK1, SPINK5, SPP1, SRGN, SSBP2, STK10, SUMO3, TACSTD2, TALDO1, TARBP1, TEX30,
TFAP2A, THBS1, THBS2, TIAM1, TLR4, TMEM45A, TMSB15A, TNFSF10, TRAPPC3, TSPAN3, TSPO, TUBB2A, UAP1, UBE2E3, UCHL1, UGT2B28, VAMP8, YIPF5, YWHAZ, ZFP36, ZIC1, ZW10

Down-regulated or lower (246):
A2M, ABCC1, ABCC3, ADCY1, AGR2, AIM2, AKAP12, ALOX15B, AMDHD2, AMIGO2, ANGPTL2, ANGPTL4, APOD, AREG, ARG2, ARHGEF18, ARID4B, ARNT2, BMP2, BRD4, BTG1, C1R, C1S, CADM1, CCL19,
CCL21, CCN1, CCN2, CD38, CD40, CD44, CD55, CD79A, CD8A, CEBPB, CFTR, CHGB, CHMP4A, CIAO3, COL11A1, COL6A3, CRISPLD2, CSGALNACT1, CST1, CTSB, CTSZ, CXCL1, CXCL13, CXCL2, CXCL3,
CXCL5, CXCL9, CYFIP2, DEPTOR, DES, DHRS7, EDEM1, EHD3, EIF5B, ELP1, ENPP2, EPHA2, EPHB2, EPHB3, ETS2, EXT1, FBXL12, FKBP11, GALNT7, GEM, GJA1, GNAS, GPRC5A, GPX3, GRIA2,
GRK5, GSAP, GSPT2, GSTT1, HIRA, HLA-DPA1, HLA-DPB1, HMGCS1, HMOX1, HNRNPA3, HOOK2, IGLL1, IL13RA2, IL32, IL7R, INHBA, INSR, IRS1, ISG20, ITGAE, ITPR1, JMJD6, KCNK3, KLK2, KLK3,
LAMB1, LCK, LEF1, LIPG, LMO3, LTF, MALL, MAOB, MAP4K4, MAP7, MAPK8IP3, MET, MID1IP1, MME, MMP10, MMP3, MRPS2, MRPS30, MTRR, MXRA7, MYLK, NCOR2, NDRG1, NEBL, NEFH,
NELL2, NINL, NMNAT2, NOX4, NPAS2, NPTN, NPTX2, NPY, NSUN5, ODC1, OLFM4, ORC1, OSBPL10, P2RX5, P3H2, PALLD, PAX5, PCDH9, PCLO, PCP4, PCSK1, PDE10A, PDE4D, PFKP, PGAM1,
PHKA1, PLEKHM1, PLN, PLPP3, PLS3, PLXND1, PMEPA1, PNKP, POLR1D, POU2AF1, POU4F1, PPIB, PPP1R13B, PPP1R3C, PPRC1, PRF1, PRKCA, PRUNE2, PTGS2, PTPRK, RALGDS, RBM34, RBM6, REG1A, RGS5,
RNF115, RNF128, RNF144A, RNF43, ROBO1, RUBCNL, S100P, SCD, SCUBE2, SERPINB1, SERPINF1, SERPINI1, SFTPC, SFTPD, SH3TC1, SHISAL1, SLC14A1, SLC38A1, SLCO4A1, SMAD7, SMC1A, SNX7, SOX11, SPATA20, SPOCK1,
SRD5A1, STC1, STK26, STK39, STX1A, TARP, TBC1D16, TBL1X, TBX3, TCL1A, TCTA, TENM3, TESC, TFPI2, TGFBI, TGM2, TIMM9, TM9SF3, TMEM131L, TMEM158, TMEM43, TNFRSF10B, TNFRSF12A, TNIP1, TPSAB1,
TPSB2, TRAF5, TRIB3, TRIO, TSPAN13, TSPYL2, UCKL1, UFM1, VAMP1, VCAM1, VEGFA, VEGFC, VGF, VPREB3, WASHC4, WDTC1, WHRN, ZBED2, ZEB1, ZNF12, ZNF146
